# LPAR5 knockdown 96h HEPG2

Organism: Homo sapiens
Source: Enrichr library L1000 Kinase and GPCR Perturbations
Set type: genes differentially expressed after knockdown, knockout, mutation or overexpression of the named gene
Resource: https://clue.io/

Up-regulated or higher (300):
OR1E1, IL12RB1, ZNF281, VAV3, CRYBA4, HMGN5, NPRL3, DIS3, MSI1, OR10J1, NBR2, TAOK1, FLRT1, GON4L, CD7, CROCCP3, PDX1, CES1P1, NPIPB3, PHACTR1, SEC31B, AGAP2, EFNA4, LLPH, ZFAND6,
PCDHGA8, TLE6, GAST, ACSL6, SCARF1, PICK1, MCAM, SSTR4, LRRC61, ZNF446, SLC7A10, SLC29A1, VGF, ITPK1, ANP32CP, NECTIN1, ARSA, DGCR6L, GPR12, NGB, CA5A, H2AC4, PYGL, MORN1, NFIL3,
LYRM9, PSMB9, P2RX3, ARSF, FRMD8, CPN1, SEMA6B, DLGAP2, KLK12, GRIN1, CST8, DDX11, NUP210, UBQLN4, FUT5, MEG3, TCFL5, KIF26B, MEGF8, MGAT2, KCNN1, TSHZ2, CDHR2, SEZ6L, SUGP1,
VEGFA, HDAC6, DNAJC4, H3C8, BRWD1, MED7, FAM8A1, NEDD4L, CES3, FAF2, LINC01558, HNRNPH1, C2orf72, OSGIN1, KIF25, CD209, DCHS1, SULT1B1, CORT, CREG1, SLC8A2, CCDC30, CLDN6, MS4A4A, TRIM10,
SLC35D1, L3MBTL1, STXBP1, ICAM3, PCDHGA1, ADAM22, TAS2R3, SYF2, MTHFR, TREM2, HSPB1, PGRMC2, CLCN2, CCL16, PCBP3, KRT5, DLK2, TBCD, NGLY1, KANK3, HMGB3, ALOX12P2, CYP3A7, ELP6, RNF5,
ONECUT1, OR2C1, LENEP, NCOA1, MAPK11, MOB3B, FGFR4, RPS14, MMP24, COL3A1, CGREF1, ARHGAP26, PLEKHG3, MED31, SCN2B, CA5B, KIAA0319, CCNP, CRHR1, ME1, KHDRBS2, CDH15, CBY1, GPR137, IPO8,
IL25, NUP42, USP29, RNF114, COMP, ZIM2, XBP1, ERBB3, TP53I11, DNAJB14, LTBP4, CRISP2, TMSB4Y, ITGAX, ACVRL1, TMEM63A, KIAA1654, PPP2R2B, MSRB1, RASSF4, SLC4A3, ANGEL1, DLEU2, GGCX, REEP2,
IFT38, HBP1, UCN, GID8, DPYS, HAB1, NUP54, EPS8L3, DDN, PIAS2, NKRF, BCL2L14, DCAF4, TACR2, LRRC40, GTF3C5, APOOL, NYX, CBX8, CTAG2, GAS8-AS1, MGAT3, PSME3IP1, ASH1L, GRTP1,
MAP2K6, KLHL35, DUSP26, GUCY2D, OR10H3, UCP1, MST1L, RUNDC3A, NCAPH2, SOX3, CAPN5, FKBP6, PKD1L1-AS1, HECW1, PACS1, MVK, AMELY, CD5L, ECM2, RGS6, PHIP, C8ORF60, INHA, DRD2, IL19,
ZFR2, MOCS1, SCN10A, GNA14, HCFC1, GLP1R, NXT2, VENTX, KCNJ5, GYG2, CRYBG2, RAB6B, NCR2, RAD52, ERC2-IT1, MLXIPL, ACKR5, RYR2, RPRM, TEX13A, SLC5A4, LILRP2, SSTR3, CFHR2, BTN1A1,
LZTS1, CYP2C18, DOC2A, YY1, IBA57, ZNF787, MST1, UBE2L6, NGFR, CCDC40, GNG10, KRT75, HOXA6, SSPN, ENTPD2, ZNF345, SLC22A2, AGRP, STRN3, HCG9, SFRP5, POLH, MECP2, SLC26A1, CD200,
FAM106A, MPST, RAPGEF2, RCC1, SEMA3F, RAD21, CIITA, FFAR3, RBKS, CCT8L2, OSBP, SRSF11, ABO, C11orf16, THRA, PTGIR, CD1D, HIVEP3, HNF4A, TBC1D22A, KCTD3, GUCY1A2, PAPOLA, TUT1, TBX10

Down-regulated or lower (300):
ABCF2, ABHD5, ABI1, ACBD3, ACTG1, ACTR1A, ADAM30, ADGRV1, ADPRM, ALKBH4, ANKLE2, ANKRD36BP2, AP2M1, ARAP2, ARHGAP45, ARHGEF10, ATAD3A, ATAD5, ATG5, ATP13A2, ATP13A3, ATP5MG, ATP6V0A2, ATP6V0D1, ATP6V1D,
ATP8B3, AZGP1P1, B9D2, BABAM1, BACH1, BBIP1, BICRAL, BNC1, BORCS6, C1QBP, C6orf47, C9orf78, CA3, CATSPERG, CCDC82, CD34, CDC123, CDC23, CDC27, CENPS, CETP, CHAF1B, CHMP2B, CHRNA9, CHST10,
CKAP4, CLBA1, CLCC1, CLPB, CLTA, CNPY3, COA1, COL4A2, COLGALT1, COMMD9, COPS8, COX11, CREB1, CRYBA1, CSTF1, CTNNAL1, CX3CL1, DAP, DDX28, DDX43, DGKD, DHTKD1, DLG1, DLG5, DLL3,
DNAJB12, DNAJC11, DPY19L1, DRD4, DRG2, DUSP3, DYRK4, ELK4, EPB41L2, ESRRB, EXOG, FAAP100, FAM124B, FAM149A, FAM204A, FERRY3, FKTN, FNDC3B, FOXC2, FOXJ3, GEMIN4, GJA9, GLO1, GLP2R, GPN3,
GPR107, GPR135, GPR31, GPX7, GRIK3, H3C7, HAND2, HCRTR1, HECA, HIC1, HIPK3, HMHB1, HS3ST1, HS3ST3B1, HSPA8, IDH1, IDH3B, IFNA2, IFNAR2, IFT56, IGF2R, IL1RAP, ILK, ITPA, JMJD7,
JTB, KDM4D, KIF24, KIN, KRT37, LARP4B, LMO7, LPAR1, LPCAT3, LRRC3, LYPLA2P1, MAB21L2, MAGEC3, MANBA, MAP4, MAP4K2, MARS1, MCPH1, MEAK7, MED20, METTL18, MFAP2, MICU1, MIER2, MINK1,
MNX1, MRPL20, MRPS16, MRPS7, MSL2, MTAP, MTCL1, MTPAP, NACC2, NADSYN1, NCBP2, NCBP3, NDP, NDRG3, NKIRAS2, NMRK1, NOL10, NOVA1, NPEPPS, NPPB, NPY2R, NRP1, NTSR1, NUP107, OPRD1,
PBOV1, PDK3, PDLIM3, PER2, PHF2, PIGK, PIK3R4, PLIN1, PLN, PNPO, POLR3E, PPDPF, PPIA, PPIC, PPP3CB, PRDM16, PRDX6, PRELID3A, PRKCA, PRKD2, PRPF18, PRPF39, PRPS1, PSMB5, PSMB6,
PSMC1, PSMC2, PTPRS, PVR, PYCR1, RAB23, RAB7A, RAD54L2, RANBP10, RASA3, RASSF8, RBM19, RFC2, RGN, RHOT1, RNF141, ROR2, RPL32, RPL7A, RPL9, RPLP0, RPS15, RPS15A, RPS16, RPS24,
RTN4, S100A6, SACK1E, SAFB, SCFD1, SCNN1D, SEPTIN8, SIAH2, SIX5, SLC12A3, SLC16A4, SLC18A1, SLC19A1, SLC25A14, SLC25A42, SLC38A12, SLC4A1AP, SLC7A6, SLC9D1, SMYD5, SNRPB, SNRPC, SNTB2, SOCS3, SPACA9,
SPAM1, SQSTM1, SRP72, SRPX2, SSH3, STAT1, STK3, STX10, STXBP5L, TAF13, TBC1D15, TBL2, TCP10L3, TCP11L1, TEX10, TGFBR1, TGM3, THADA, THEM6, TIMM44, TLCD3A, TMCO1, TMED1, TMEM50A, TNFRSF21,
TPM3, TPM4, TRDMT1, TRIM3, TRMO, TUBBP5, UBR4, USH2A, VARS1, VAT1, VENTXP1, VPS26C, VPS4A, VPS9D1, WASHC4, WDFY3, WDR77, WWP2, ZBTB6, ZIC4, ZNF175, ZNF189, ZNF343, ZNF484, ZNF549
